Organism: Homo sapiens
Source: BioGRID ORCS
Library: Toronto Knockout version 3 (TKOv3) (CRISPRn, knockout, Cas9)
Format: Pool, positive and negative selection
Genes scored: 17380
Analysis: DrugZ
Hit criterion: Score.1 (Z-score) < -3.0 OR Score.1 (Z-score) > 6.0
Study: Olivieri M (2020), PMID 32649862

Hits (67):
- DHX35 (DEAH-box helicase 35): Z-score -7.11
- BTAF1 (B-TFIID TATA-box binding protein associated factor 1): Z-score -5.23
- USP14 (ubiquitin specific peptidase 14): Z-score -5.22
- TMED2 (transmembrane p24 trafficking protein 2): Z-score -5.12
- SNRPA (small nuclear ribonucleoprotein polypeptide A): Z-score -5
- PPIE (peptidylprolyl isomerase E): Z-score -4.88
- UBE2M (ubiquitin conjugating enzyme E2 M): Z-score -4.83
- CFAP20 (cilia and flagella associated protein 20): Z-score -4.79
- TMED10 (transmembrane p24 trafficking protein 10): Z-score -4.71
- SUPT3H (SPT3 homolog, SAGA and STAGA complex component): Z-score -4.67
- DNAJC8 (DnaJ heat shock protein family (Hsp40) member C8): Z-score -4.61
- ANAPC15 (anaphase promoting complex subunit 15): Z-score -4.59
- UBA3 (ubiquitin like modifier activating enzyme 3): Z-score -4.55
- TADA1 (transcriptional adaptor 1): Z-score -4.17
- CCS (copper chaperone for superoxide dismutase): Z-score -4.17
- INTS13 (integrator complex subunit 13): Z-score -4.11
- GPATCH1 (G-patch domain containing 1): Z-score -4.05
- SYNGR2 (synaptogyrin 2): Z-score -4.03
- SLC31A1 (solute carrier family 31 member 1): Z-score -3.98
- SNRPB2 (small nuclear ribonucleoprotein polypeptide B2): Z-score -3.98
- STIP1 (stress induced phosphoprotein 1): Z-score -3.94
- COPZ1 (coat protein complex I subunit zeta 1): Z-score -3.93
- WDR83 (WD repeat domain 83): Z-score -3.87
- ATP2C1 (ATPase secretory pathway Ca2+ transporting 1): Z-score -3.86
- IL6ST (interleukin 6 cytokine family signal transducer): Z-score -3.86
- ACTA2 (actin alpha 2, smooth muscle): Z-score -3.83
- HSF1 (heat shock transcription factor 1): Z-score -3.78
- OSTC (oligosaccharyltransferase complex non-catalytic subunit): Z-score -3.65
- HSPB3 (heat shock protein family B (small) member 3): Z-score -3.64
- HSPA8 (heat shock protein family A (Hsp70) member 8): Z-score -3.58
- SF3A2 (splicing factor 3a subunit 2): Z-score -3.53
- LIME1 (Lck interacting transmembrane adaptor 1): Z-score -3.51
- CCNC (cyclin C): Z-score -3.5
- KDM8 (lysine demethylase 8 (putative)): Z-score -3.44
- LRRC23 (leucine rich repeat containing 23): Z-score -3.41
- HNRNPDL (heterogeneous nuclear ribonucleoprotein D like): Z-score -3.41
- MRTO4 (MRT4 homolog, ribosome maturation factor): Z-score -3.41
- SOX9 (SRY-box transcription factor 9): Z-score -3.41
- STEEP1 (STING1 ER exit protein 1): Z-score -3.4
- GTF2H5 (general transcription factor IIH subunit 5): Z-score -3.37
- IL17REL (interleukin 17 receptor E like): Z-score -3.34
- HSPA4 (heat shock protein family A (Hsp70) member 4): Z-score -3.33
- PDS5A (PDS5 cohesin associated factor A): Z-score -3.28
- OTUD1 (OTU deubiquitinase 1): Z-score -3.28
- RPRD1B (regulation of nuclear pre-mRNA domain containing 1B): Z-score -3.27
- USP16 (ubiquitin specific peptidase 16): Z-score -3.26
- SLC24A4 (solute carrier family 24 member 4): Z-score -3.25
- POLE4 (DNA polymerase epsilon 4, accessory subunit): Z-score -3.24
- METTL1 (methyltransferase 1, tRNA methylguanosine): Z-score -3.24
- LINC03041 (long independently transcribed non-coding RNA 3041): Z-score -3.22
- GSPT1 (G1 to S phase transition 1): Z-score -3.16
- KIF22 (kinesin family member 22): Z-score -3.16
- CEP85 (centrosomal protein 85): Z-score -3.15
- REV1 (REV1 DNA directed polymerase): Z-score -3.14
- POLE3 (DNA polymerase epsilon 3, accessory subunit): Z-score -3.13
- BRAT1 (BRCA1 associated ATM activator 1): Z-score -3.13
- ELAVL1 (ELAV like RNA binding protein 1): Z-score -3.11
- SNX25 (sorting nexin 25): Z-score -3.1
- CLDN9 (claudin 9): Z-score -3.09
- DIAPH3 (diaphanous related formin 3): Z-score -3.09
- CFAP184 (cilia and flagella associated protein 184): Z-score -3.06
- ADA (adenosine deaminase): Z-score -3.06
- PTPA (protein phosphatase 2 phosphatase activator): Z-score -3.04
- LECT2 (leukocyte cell derived chemotaxin 2): Z-score -3.04
- MAJIN (membrane anchored junction protein): Z-score -3.03
- RFC3 (replication factor C subunit 3): Z-score -3.02
- RBM8A (RNA binding motif protein 8A): Z-score -3.01

Screen: Increased/decreased drug resistance in hTERT-RPE1, Pladienolide B (PladB) 0.5 nM
KO of genes with a negative Z-score confers sensitivity to drug KO of genes with a positive Z-score confers resistance to drug
Cells: hTERT-RPE1 (Retinal Pigment Epithelium Cell Line)
Setup: Drug Exposure, 18 Days, Pladienolide B (PladB) 0.5 nM
Phenotype: response to chemicals
